Organism: Homo sapiens
Source: Harmonizome dataset LINCS L1000 CMAP Signatures of Differentially Expressed Genes for Small Molecules
Set type: small molecule perturbation
Association: gene-small molecule associations by differential expression of gene following small molecule perturbation
Measurement: gene expression by L1000 assay

Increased expression (73):
ADD3, ANXA4, MAP7, RTN2, CYP4B1, ADGRF5, CDH1, TIMP3, CKB, HLA-DQB1, GPM6A, PAWR, ALDH5A1, RARRES2, TCF4, ADA2, FABP1, PDGFRA, BMP4, NCF2, PEG3, IFT57, FBLN1, MAGEA3, FOLR1,
CFH, STS, FILIP1L, TMEM176B, S100A14, ADIRF, ST6GAL1, CLEC10A, SELENOP, NUPR1, ID1, SEMA3C, SERPINA1, HLA-DQA1, IFITM3, ABAT, CHST15, ATP6V1A, GASK1B, KPNB1, PCSK6, TUBA1A, DKK3, IGL, CLIC4,
SPINT2, ACKR3, PAM, CRABP2, RCAN2, TNS1, FGL2, S100A8, PBX3, JCAD, RGCC, KCNK3, ORM1, CA2, PCP4, TMSB15A, XIST, 1060P11.3, RAPGEF5, TCF21, FN1, FLT1, COL4A5

Decreased expression (132):
HILPDA CDR2 AKAP12 SMAD3 IDI1 TICAM1 MAP3K4 SMOX ETV5 PYGB RRP8 NAA38 CCR7 CBR3 SNRPB PCNA POLR1D JADE2 CNOT4 FZD7 SRSF11 UGCG ELK3 PMP22 CCNF
TIMP4 NOP56 LRIG1 TENT5A CDC25A ADRB2 CDK7 TOB2 FOXO1 BCL3 NET1 TP53BP2 CDC25B BAG3 ADAMTS1 TIMM9 ZBTB18 PIK3R1 CEBPB BAG5 DUSP4 HSPA8 NUP98 KRT7 IER3
PANK2 TRIP6 RRS1 SUV39H1 NFKBIA PTGES TIPARP TGFBR3 SEC24A CHERP RHOF ACBD3 SMAD7 FOSL1 IRS2 DUSP6 MEPCE JMJD6 DAPK1 DDX3Y CYP1B1 TMEM11 NRIP1 RARRES1 TNPO1
KANK1 HOXA5 KEAP1 RAD9A FASTKD5 SLC19A2 TLE1 MAFF EEIG1 CCNA2 BLCAP JADE1 HOMER1 CENPB MID1 CDCA4 NIBAN1 SOX9 TNIK PTX3 SPRY2 SNX5 KLHL21 MTF2 PATZ1
RPS4Y1 DUSP5 NXT1 PDGFA DNAJB1 SNRPB2 RPL36 BAG2 RBM15 FOXC1 HSPA1A ZNF91 KDM5B GRWD1 NRN1 HMOX1 YTHDF1 KLK10 TLE3 MT2A NFIB PDLIM4 LPL SRC RPP38
SESN1 GPRC5A XBP1 DDIT4 TNC LTF CKS2

Set: BRD-A11702965_230752_A375_6.0_h_10.0_um
